Gene list: Differentially Expressed Genes In Friedreich Ataxia Vs Control Fibroblasts GSE104288
Species: Mus musculus
Database: Enrichr library HDSigDB Mouse 2021
Study: GSE104288
Set type: gene signatures collected for Huntington's disease research
Resource: https://www.hdinhd.org/

Genes (1435):
A2m, A4galt, Abca1, Abca13, Abca5, Abcb4, Abcc6, Abcd2, Abhd2, Acadl, Accs, Acp7, Acsbg1, Acsf2, Acsm5, Actr3b, Adam21, Adam22, Adam8, Adamdec1, Adamts12, Adamts17, Adap2, Adcy1, Adcy10,
Adcy8, Adcyap1r1, Adgrg1, Adh4, Adh7, Adhfe1, Adra1d, Adrb2, Adtrp, Aebp1, Afap1l1, Aff3, Agbl2, Agrn, Agt, Airn, Ajuba, Ak4, Akap3, Aldh1a2, Aldh1a3, Aldh2, Alk, Alkbh7, Alox12,
Alx1, Amdhd1, Ampd3, Amph, Angptl4, Ank2, Ankrd6, Ankrd61, Ankrd65, Ankrd9, Anks1b, Anln, Ano3, Ano4, Anpep, Aoc1l1, Ap1m1, Ap1s2, Ap4s1, Apln, Aplp1, Apoc1, Apod, Aqp1, Aqp9,
Arap2, Arap3, Arhgap1, Arhgap11a, Arhgap19, Arhgef19, Arhgef26, Arhgef39, Arid1a, Arl4c, Arl6ip1, Armc12, Arsb, Art3, As3mt, Asf1b, Aspa, Aspm, Ass1, Astn1, Atad2, Atad5, Atf7, Atl1, Atp1b1,
Atp6v1g2, Atp6v1g3, Atp8b4, Atrnl1, Atxn7l2, Aunip, Aurka, Aurkb, Auts2, B3galt5, B4galt5, B4galt6, Baiap2l2, Bbox1, Bcam, Bcat1, Bche, Bcl2l12, Bcl2l15, Bcl6b, Bdnf, Bex1, Bhlhe22, Bhlhe40, Bicdl2,
Birc5, Blm, Bmpr1b, Bok, Bora, Bpi, Brca1, Brca2, Bri3bp, Brinp2, Bst1, Bub1, Bub1b, C1ql1, C1qtnf4, C2, C2cd3, C3, C4b, Cabcoco1, Cables2, Cacna1g, Cacna2d3, Cadm1, Calb2,
Camk1d, Camk1g, Capsl, Card6, Carmil2, Casp12, Casp2, Castor2, Cav3, Cavin4, Cbs, Cbx5, Ccbe1, Ccdc138, Ccdc15, Ccdc150, Ccdc18, Ccdc184, Ccdc188, Ccdc71l, Ccdc77, Ccdc78, Ccdc87, Ccin, Ccl11,
Ccl2, Ccl28, Ccl5, Ccl8, Ccn4, Ccn5, Ccna2, Ccnb1, Ccnb1ip1, Ccnb2, Ccnd1, Ccne2, Ccnf, Cd14, Cd163, Cd36, Cd79b, Cdc20, Cdc25a, Cdc25c, Cdc42ep3, Cdc42ep5, Cdc45, Cdc6, Cdc7,
Cdca2, Cdca3, Cdca4, Cdca5, Cdca8, Cdcp1, Cdh5, Cdin1, Cdk1, Cdk2, Cdk3, Cdkn1c, Cdkn3, Cdon, Cdr1, Cds1, Cdt1, Cebpd, Celf2, Celsr3, Cenpa, Cenpe, Cenpf, Cenph, Cenpi,
Cenpk, Cenpl, Cenpm, Cenpn, Cenpo, Cenpp, Cenpu, Cenpw, Cep128, Cep152, Cep295nl, Cep55, Cep72, Cfap54, Cfd, Cfhr4, Cfi, Cgnl1, Chaf1a, Chaf1b, Chrd, Chrm2, Chtf18, Cic, Cimip2a,
Cip2a, Cit, Cited1, Cited2, Ckap2, Ckap2l, Ckmt2, Cks1b, Cks2, Clca2, Clcnkb, Clec11a, Clec12a, Clec12b, Clec1a, Clec1b, Clec3b, Clgn, Clic5, Clic6, Clmn, Cln6, Clspn, Cmip, Cmpk2,
Cnih3, Cnksr3, Cnnm1, Cnot3, Cntn1, Cntn6, Col13a1, Col17a1, Col5a3, Col8a1, Coro2a, Coro2b, Cp, Cpa4, Cpap, Cpb1, Cpe, Cpeb1, Cpne4, Cpt1c, Cpvl, Cpxm1, Creb3l2, Crim1, Crip1,
Crip2, Crispld1, Crym, Csdc2, Csf1, Csf1r, Csgalnact1, Csrnp3, Csrp2, Ctrb1, Ctsc, Ctsk, Ctsl, Ctss, Cxcl3, Cxcl5, Cygb, Cyp19a1, Cyp26b1, Cyp7b1, Cys1, Cyyr1, Dab2ip, Dbf4, Dbndd2,
Dcaf12l1, Dcaf12l2, Dcaf4, Dcbld2, Dclk1, Dclre1b, Ddi1, Ddi2, Ddias, Ddit4l, Ddx39a, Ddx43, Def6, Depdc1b, Dhfr, Diaph3, Dlg2, Dlg3, Dlgap5, Dlk2, Dll4, Dlx1, Dmbt1, Dnah10, Dnah6,
Dnajc9, Dnase1l1, Dnmt1, Dnmt3b, Dock4, Dph5, Draxin, Drc12, Drp2, Dscc1, Dsg2, Dsg3, Dsn1, Dtl, Dusp6, Dynlt5, E2f1, E2f2, E2f7, E2f8, Eaf2, Ect2, Eda, Ednrb, Eef2,
Efemp1, Efhc2, Efnb3, Efr3b, Egfl7, Egfr, Egr3, Ehbp1, Eif3e, Eif4a2, Eif4b, Eif4ebp2, Elapor2, Elfn1, Elfn2, Elmo3, Elovl3, Eme1, En1, Enc1, Eng, Enho, Enox1, Enpp4, Entpd3,
Entpd7, Epb41l4a, Epdr1, Ephx1, Eppk1, Ercc6l, Ermap, Esco2, Esm1, Espl1, Esr1, Etfrf1, Etnk2, Etv4, Etv5, Evi2, Exo1, Exph5, Eya4, F10, F3, F7, Faap24, Fabp3, Fahd2a,
Fam110a, Fam124a, Fam167a, Fam171b, Fam180a, Fam184a, Fam216b, Fam228a, Fam241b, Fam3c, Fam43a, Fam72a, Fanca, Fancd2, Fancg, Fanci, Fancm, Fasn, Fat2, Fbln1, Fbn2, Fbxo43, Fbxo48, Fbxo5, Fen1,
Fer1l4, Fgd5, Fgf12, Fgf18, Fhit, Flg2, Flrt3, Flt1, Fmc1, Fmod, Folr1, Folr2, Fosl1, Foxc1, Foxd2, Foxm1, Foxp2, Frk, Frmd3, Frmpd3, Frmpd4, Frrs1, Frrs1l, Fsd1, Fsd2,
Fsip2, Fxn, Fyb2, Fzd2, Fzd3, Fzd6, G0s2, Gabra5, Gadd45g, Gal, Gas2l3, Gas5, Gas7, Gata2, Gca, Gchfr, Gck, Gcnt3, Gcnt4, Gdnf, Gdpd5, Gemin8, Gen1, Gfap, Ghr,
Gins1, Gins2, Gins3, Gins4, Gipc3, Gli2, Gli3, Gm773, Gmnn, Gmpr2, Gnai1, Gng7, Gpc3, Gper1, Gpnmb, Gpr137c, Gpr162, Gpr18, Gpr19, Gpr22, Gpr3, Gpr52, Gpr55, Gpr68, Gpr82,
Gprc5a, Gprin1, Gpx3, Greb1, Grem2, Gria1, Grin3b, Grip2, Grm1, Grm3, Grpr, Gsdmc4, Gtf2ird2, Gtse1, H2ax, H2bc12, H2bc14, H2bc15, H2bc18, H2bc21, H2bc6, H4c14, Haao, Hand2, Hao2,
Haspin, Haus6, Haus8, Hcfc1, Hcls1, Heg1, Hells, Hemk2, Hephl1, Herc6, Hfm1, Hhipl2, Hipk2, Hjurp, Hkdc1, Hlf, Hmcn1, Hmgb3, Hmmr, Hoatz, Hoxa10, Hoxa11, Hoxa13, Hoxb3, Hoxb4,
Hoxb5, Hoxb6, Hoxc10, Hoxc5, Hoxc8, Hoxd10, Hrk, Hrob, Hs3st5, Hsbp1, Hspa12b, Hspb3, Htr2a, Htra1, Hyal1, Hyls1, Icam5, Ifi27l2b, Ifit1bl1, Ifit2, Ifitm1, Ifitm2, Ifitm5, Ifnlr1, Igbp1,
Igfbp2, Igfbp3, Igfbp6, Igsf6, Ikzf4, Il13ra2, Il16, Il17b, Il1rl1, Il1rn, Il21r, Il22ra1, Il27ra, Il31ra, Il4i1, Il7r, Incenp, Ing4, Insrr, Insyn2a, Iqgap3, Irak1, Irf6, Irx6, Isg20,
Ism1, Itga2, Itga9, Itgb3, Itgb5, Itgb6, Itpkb, Itpr3, Itpripl1, Izumo4, Jade2, Jam2, Jcad, Kank1, Kank4, Kcna3, Kcnc4, Kcng2, Kcnj13, Kcnj15, Kcnj6, Kcnmb2, Kcnq3, Kctd12, Kdf1,
Kdm4d, Kdr, Kif11, Kif14, Kif15, Kif18a, Kif18b, Kif20a, Kif20b, Kif21a, Kif22, Kif23, Kif24, Kif26b, Kif2c, Kif5a, Kifc5b, Kirrel3, Kl, Klb, Klf15, Klf2, Klhdc9, Kmt2d, Knl1,
Knstrn, Kntc1, Kpna2, Kremen1, Kremen2, Krt19, Krt4, Krt8, Krt81, Krt83, Krt86, Krtcap3, L3mbtl3, L3mbtl4, Lamb3, Large1, Lbh, Lenep, Leng9, Lgals1, Lgi2, Lhb, Lhfpl2, Lhx9, Lig1,
Limk1, Lin7a, Lin9, Lmnb1, Lmnb2, Lmntd2, Lmo2, Lmod3, Lnx1, Loxl2, Lpxn, Lrig1, Lrig3, Lrp4, Lrp8, Lrrc1, Lrrc24, Lrrc32, Lrrc4, Lrrc56, Lrrc71, Lrriq1, Lrrtm2, Lum, Lvrn,
Lynx1, Mab21l1, Mab21l3, Mad2l1, Maf, Mafb, Mak, Mall, Maml3, Maoa, Maob, Map2k6, Map3k3, Map3k5, Map6, Map7d2, Mapk11, Mapk13, Mapk15, Marchf10, Marchf3, Mark1, Mastl, Mb21d2, Mbp,
Mcm10, Mcm2, Mcm3, Mcm4, Mcm5, Mcm7, Mcm8, Mctp1, Mdc1, Mdga1, Mdp1, Med12l, Megf9, Mei4, Meis1, Meis2, Meis3, Melk, Mfap4, Mfrp, Mfsd2b, Mgat4a, Miat, Milr1, Minar1,
Mir100hg, Mis18a, Mki67, Mkx, Mlana, Mlxip, Mmachc, Mmd, Mme, Mmp10, Mmp12, Mmp2, Mmp27, Mmp3, Mmp8, Mmp9, Mms22l, Mnd1, Mns1, Mob3b, Mpzl1, Mpzl3, Mrap2, Mreg, Mrps6,
Msh5, Msx2, mt-Co3, mt-Nd4l, Mtbp, Mtcl2, Mtfr2, Mtus1, Mxd3, Myadml2, Mybl2, Mylk, Myo15b, Myom3, Mzt1, Naalad2, Naaladl2, Nags, Nat8l, Nav2, Nbl1, Ncapd2, Ncapd3, Ncapg, Ncapg2,
Ncaph, Ncf2, Ncoa6, Ncs1, Ndc1, Ndc80, Neat1, Nectin4, Neil3, Nek2, Nek7, Nemp1, Nes, Neurl1b, Nfe2, Nfib, Nfic, Nhsl1, Nim1k, Ninj2, Nkd2, Nkx3-2, Nlgn1, Nme3, Nomo1,
Nos3, Nostrin, Nova1, Npas1, Npas2, Nptx1, Nqo1, Nr1d1, Nr2f2, Nr3c2, Nr6a1, Nsg1, Ntf3, Nthl1, Ntn1, Ntn4, Ntng2, Ntrk1, Nudt10, Nuf2, Nup50, Nusap1, Nxnl2, Oas2, Odad2,
Oip5, Olfm1, Olfml2b, Olr1, Onecut2, Orc1, Orc6, Osbp2, Osbpl7, Oscar, Osr1, P2rx7, P3h2, P3h3, P4ha3, P4htm, Papln, Paqr4, Paqr5, Parp8, Parpbp, Pask, Pbk, Pcdha1, Pcdha5,
Pcdhb15, Pcdhb18, Pcdhb4, Pcdhga6, Pcdhga7, Pcdhga8, Pcdhgb4, Pcdhgb5, Pcdhgc4, Pcdhgc5, Pclaf, Pcp4, Pde1b, Pde4b, Pde5a, Pdgfa, Pdgfrl, Pdk3, Pdpn, Pdss1, Pdxp, Pdzd7, Pear1, Pex11a, Pex11g,
Pex6, Pfn2, Pgbd5, Pgf, Pgghg, Pgm5, Phactr1, Phgdh, Phkg1, Phyhd1, Phyhipl, Pik3ip1, Pimreg, Pitpnm3, Pkmyt1, Pla2g4a, Pla2g5, Pla2g6, Plac8, Plat, Plau, Plbd1, Plbd2, Plcb1, Plcxd2,
Plcxd3, Plekha2, Plekhg1, Plekhh1, Plekhm1, Plin1, Plk1, Plk2, Plk4, Plpp4, Plppr3, Plppr4, Plxdc1, Plxdc2, Plxnb3, Pmepa1, Pnp, Poc1a, Podxl, Poglut3, Pola1, Pola2, Pole, Pole2, Polq,
Polr2j, Pou2f2, Pou5f2, Ppargc1b, Ppfia2, Ppl, Ppm1l, Ppm1n, Ppp1r3c, Ppp1r9a, Prc1, Prdx6, Prex1, Prim1, Prkag3, Prkcz, Prkd1, Pros1, Prox1, Prox2, Prps1, Prr11, Prr12, Prrg4, Prrt2,
Prrx1, Prss12, Prune2, Psma5, Psmb10, Psmb8, Psmb9, Psmc3ip, Psme1, Psrc1, Ptgds, Ptger1, Ptges, Ptgs1, Ptgs2, Pth1r, Pthlh, Ptn, Ptpre, Ptprh, Ptprq, Pttg1, Purg, Pycard, Rab17,
Rab33a, Rab38, Rab39b, Rab3ip, Rab40b, Rab43, Racgap1, Rad51, Rad51ap1, Rad54b, Rad54l, Rad9b, Radx, Ranbp3l, Rangap1, Rap1gap2, Rarres1, Rarres2, Rasd1, Rasl10b, Rasl11a, Rassf5, Rbl1, Rbpj, Rcbtb2,
Rdh10, Recql4, Reep4, Relt, Renbp, Reps2, Rere, Retreg1, Rexo5, Rfc2, Rfc3, Rfc4, Rfpl4b, Rfwd3, Rfx8, Rgl1, Rgl3, Rgs10, Rgs16, Rgs22, Rgs3, Rgs8, Rhbdl2, Rhebl1, Rhob,
Ribc2, Ripor1, Rmi2, Rmrp, Rn7sk, Rnaseh2a, Rnd3, Rnf144a, Rnf152, Rnf207, Rnf24, Rnf26, Rnft2, Rny1, Rom1, Rora, Rpl10-ps3, Rpl10a, Rpl15, Rpl17, Rpl18, Rpl21, Rpl22l1, Rpl27a, Rpl3,
Rpl39l, Rpl5, Rpl7a, Rpl9, Rps14, Rps15a, Rps2, Rps29, Rps3, Rps4x, Rps6ka6, Rps7, Rps8, Rpsa, Rptn, Rragd, Rrm2, Rsad2, Rspo3, Rsrp1, Rtl9, Rtn1, Rtn4r, Rtn4rl1, Rtn4rl2,
Rubcnl, Rxfp4, S100a6, S1pr1, Sack1d, Sall2, Samd12, Samd14, Samd4b, Sap130, Sapcd2, Sardh, Sat1, Scamp4, Scg2, Scg5, Scn1b, Scpep1, Sdc1, Sdr42e1, Sel1l3, Selenop, Sema3b, Sema3d, Sema3e,
Septin4, Serpina5, Serpinb2, Serpinb7, Serpind1, Serpine2, Serping1, Serpinh1, Sez6l2, Sfmbt2, Sft2d2, Sgo1, Sh3pxd2b, Shcbp1, Shisa9, Shisal1, Shmt1, Shroom3, Sigirr, Sim2, Sipa1l3, Sirpa, Sit1, Six1, Six2,
Ska1, Ska3, Skp2, Sla, Sla2, Slc10a5, Slc12a1, Slc14a1, Slc16a11, Slc16a2, Slc16a4, Slc17a7, Slc22a1, Slc22a23, Slc26a2, Slc28a3, Slc29a1, Slc2a5, Slc31a2, Slc35a1, Slc35e3, Slc35f2, Slc36a1, Slc38a12, Slc38a2,
Slc39a8, Slc40a1, Slc43a3, Slc45a1, Slc47a1, Slc4a10, Slc4a8, Slc5a9, Slc67a1, Slc6a15, Slc6a17, Slc6a7, Slc7a11, Slc7a2, Slc7a8, Slc8a1, Slc9a1, Slco2a1, Slit3, Smad6, Smarcd3, Smc2, Smim3, Smoc1, Smpd3,
Smyd3, Snhg18, Snhg8, Snx10, Snx29, Socs1, Socs2, Sod2, Sod3, Sorl1, Sost, Sowahd, Spa17, Spag5, Spata33, Spc24, Spc25, Spdl1, Spon1, Spry2, Srcap, Srpx2, Ssbp2, Ssh2, St8sia4,
Stab2, Stag3, Stc1, Steap1, Steap2, Stil, Stmn1, Stmn2, Ston2, Stox1, Strip2, Stx11, Stxbp5l, Sulf1, Sult1b1, Sult1c2, Susd3, Suv39h1, Svep1, Svil, Syn3, Syngr1, Syngr3, Synpo2l, Sypl2,
Syt16, Syt7, Tacc3, Tafa2, Tafa5, Tbc1d2, Tbx1, Tbx2, Tbx20, Tbx5, Tc2n, Tcea3, Tceanc, Tcf19, Tcn2, Tcp11, Tdo2, Tdrkh, Tdrp, Tec, Tedc1, Tedc2, Tekt2, Tekt3, Tent5b,
Tent5c, Tfap2a, Tfpi2, Tgfbr2, Tgfbr3l, Thbd, Thbs4, Thg1l, Thpo, Thsd7b, Thyn1, Tia1, Ticrr, Timeless, Timp3, Timp4, Tlcd4, Tle6, Tlr1, Tlr6, Tm6sf2, Tmc3, Tmeff1, Tmem121, Tmem130,
Tmem150c, Tmem158, Tmem176a, Tmem176b, Tmem182, Tmem190, Tmem217, Tmem221, Tmem236, Tmem240, Tmem255b, Tmem256, Tmem97, Tnc, Tnfaip3, Tnfaip6, Tnfaip8l2, Tnfaip8l3, Tnfrsf25, Tnfsf10, Tnfsf9, Tnni3k, Tnnt1, Tom1l1, Tonsl,
Top2a, Topbp1, Tox, Tph1, Tpm2, Tppp, Tpx2, Traip, Trhde, Trim36, Trim50, Trim7, Trim9, Trip13, Trmt9b, Troap, Trpc4, Trpc5, Trpc6, Tspan1, Tspan11, Tspan13, Tspan33, Tspoap1, Ttc36,
Ttk, Ttpa, Ttr, Ttyh2, Tuba1a, Tuba1b, Tuba1c, Tubb3, Tubb4b, Tubg1, Tubg2, Tyms, Uba7, Ubald2, Ube2c, Ube2s, Ube2t, Ucn, Uhrf1, Ulbp1, Unc13a, Unc13d, Unc5c, Vash1, Vat1l,
Vav3, Vegfb, Vps37d, Vrk1, Vsir, Vwa1, Vwa7, Vwce, Wdfy4, Wdhd1, Wdr62, Wdr76, Wdr88, Wdr90, Wnt2b, Wnt5a, Wrap53, Wwc1, Xpnpep2, Xrcc2, Xrcc3, Zbtb12, Zbtb7c, Zc3h12d, Zcchc14,
Zdhhc9, Zfp92, Zgrf1, Zmiz1, Zmynd15, Zp3, Zswim4, Zwilch, Zwint, Zyg11a
